CPC006 HA1E 6H-mk-0591-80.0
Homo sapiens, Enrichr library LINCS L1000 Chem Pert

Set type: genes differentially expressed after treatment with a drug or compound
Resource: https://clue.io/

Up-regulated or higher (90):
ABCA4, ACAA2, ACTG1, ADCY2, ADH5, ALDH3A1, ALDOB, AMDHD2, ANP32A, AP2S1, APOE, ARG2, ARID5A, ASAP2, ASRGL1, ATP1A1, BTBD2, C11ORF48, C2CD5, C5, CA4, CALU, CBLL1, CCL25, CCR9,
CD40, CDH3, CDHR1, CENPI, CEP76, CNTN1, COL1A1, COL8A2, CPD, CTBP2, CTF1, CYP2W1, CYP4F2, DDX18, DICER1, DNAH9, DOCK9, DRD2, DTL, DYNC2LI1, EIF1AX, ENTREP3, EPOR, ERLIN1, ESR1,
FAM149B1, FBXL12, FBXO9, FERRY3, GPR22, GRID2, GRIK1, GYS1, HDAC6, HEMK1, HNF4G, HSD17B11, HSP90B1, HSPH1, IGHM, KIAA0753, MAIP1, MELK, MNAT1, NOP14-AS1, NOS3, NOX4, OR2B2, PAX4, PLCE1,
POLD4, PTK2B, RBM15B, RFC2, SLC27A3, SMNDC1, SOX11, TAF4, TNK2, TRAPPC3, TRIM13, UBE2C, UBQLN2, UNC93B1, VWA7

Down-regulated or lower (62):
AADAC, AAGAB, ABCE1, AHNAK, ANAPC5, ANKRD27, ANO10, ARHGAP15, ARID5B, ASGR1, BIN3-IT1, BTD, BTN3A1, CADM4, CASP10, CD163, CD84, CD8B, CEP135, CES3, CLEC7A, CMA1, CUL4B, CYP2A7, DEGS1,
DKC1, DNAJC1, EGFR, EIF5A, FAM174B, FCAR, FGA, FH, FLAD1, GAS7, GRM1, HBS1L, HROB, ID4, IKBKE, ITIH4, KDELR2, KRT31, LHCGR, LYRM1, MAPKAPK2, MYO10, MYO1F, NUP133, NUS1P3,
PCM1, PLEKHH3, PSMD9, RECK, RPN1, STAT5B, TALDO1, TANC2, TIMM22, TNK2, TP53BP1, TUBB6
